# digoxin-6724

Organism: Homo sapiens
Source: Harmonizome dataset CMAP Signatures of Differentially Expressed Genes for Small Molecules
Set type: small molecule perturbation
Association: gene-small molecule associations by differential expression of gene following small molecule perturbation
Measurement: gene expression by microarray

Increased expression (100):
- KLHL20 (kelch like family member 20)
- NFKBIA (NFKB inhibitor alpha)
- SWAP70 (switching B cell complex subunit SWAP70)
- ZBTB10 (zinc finger and BTB domain containing 10)
- EGR1 (early growth response 1)
- DUSP1 (dual specificity phosphatase 1)
- FLCN (folliculin)
- IL6 (interleukin 6)
- RHOB (ras homolog family member B)
- H2AC25 (H2A clustered histone 25)
- KCNJ2 (potassium inwardly rectifying channel subfamily J member 2)
- MAFF (MAF bZIP transcription factor F)
- ABL2 (ABL proto-oncogene 2, non-receptor tyrosine kinase)
- TSC22D2 (TSC22 domain family member 2)
- MAP3K9 (mitogen-activated protein kinase kinase kinase 9)
- STK17B (serine/threonine kinase 17b)
- KLHL24 (kelch like family member 24)
- H4C3 (H4 clustered histone 3)
- H1-6 (H1.6 linker histone, cluster member)
- UGCG (UDP-glucose ceramide glucosyltransferase)
- PSPC1 (paraspeckle component 1)
- CYP1B1 (cytochrome P450 family 1 subfamily B member 1)
- BTG2 (BTG anti-proliferation factor 2)
- DUSP10 (dual specificity phosphatase 10)
- SLC30A1 (solute carrier family 30 member 1)
- TXNIP (thioredoxin interacting protein)
- H4C4 (H4 clustered histone 4)
- CDKN1A (cyclin dependent kinase inhibitor 1A)
- PPP4R3B (protein phosphatase 4 regulatory subunit 3B)
- MAFG (MAF bZIP transcription factor G)
- IP6K2 (inositol hexakisphosphate kinase 2)
- WSB1 (WD repeat and SOCS box containing 1)
- GPR87 (G protein-coupled receptor 87)
- SOCS3 (suppressor of cytokine signaling 3)
- ARC (activity regulated cytoskeleton associated protein)
- CTH (cystathionine gamma-lyase)
- ZBTB43 (zinc finger and BTB domain containing 43)
- SRSF5 (serine and arginine rich splicing factor 5)
- H1-4 (H1.4 linker histone, cluster member)
- ARL14 (ARF like GTPase 14)
- TIPARP (TCDD inducible poly(ADP-ribose) polymerase)
- TRA2A (transformer 2 alpha homolog)
- TUFT1 (tuftelin 1)
- C3orf52 (chromosome 3 open reading frame 52)
- RSRC2 (arginine and serine rich coiled-coil 2)
- FOS (Fos proto-oncogene, AP-1 transcription factor subunit)
- ZNF335 (zinc finger protein 335)
- ATF3 (activating transcription factor 3)
- IL11 (interleukin 11)
- CDKN2AIP (CDKN2A interacting protein)
- PIM1 (Pim-1 proto-oncogene, serine/threonine kinase)
- ELL (elongation factor for RNA polymerase II)
- CCNL1 (cyclin L1)
- ZNF586 (zinc finger protein 586)
- NR4A2 (nuclear receptor subfamily 4 group A member 2)
- LRIG2 (leucine rich repeats and immunoglobulin like domains 2)
- ZFP36 (ZFP36 zinc finger CCCH-type)
- PTGS2 (prostaglandin-endoperoxide synthase 2)
- YTHDC1 (YTH N6-methyladenosine RNA binding protein C1)
- GEM (GTP binding protein overexpressed in skeletal muscle)
- TNFAIP3 (TNF alpha induced protein 3)
- CCN1 (cellular communication network factor 1)
- ARID5B (AT-rich interaction domain 5B)
- JUNB (JunB proto-oncogene, AP-1 transcription factor subunit)
- PPP1R15A (protein phosphatase 1 regulatory subunit 15A)
- ZNF136 (zinc finger protein 136)
- DDIT3 (DNA damage inducible transcript 3)
- CLK1 (CDC like kinase 1)
- REL (REL proto-oncogene, NF-kB subunit)
- SLC35F5 (solute carrier family 35 member F5)
- IL33R (interleukin 33 receptor)
- EFNA1 (ephrin A1)
- AFF4 (ALF transcription elongation factor 4)
- KLF4 (KLF transcription factor 4)
- TENT5C (terminal nucleotidyltransferase 5C)
- CYLD (CYLD lysine 63 deubiquitinase)
- RUNX1 (RUNX family transcription factor 1)
- RAB30 (RAB30, member RAS oncogene family)
- H2BC8 (H2B clustered histone 8)
- ADM (adrenomedullin)
- KLF2 (KLF transcription factor 2)
- AMOTL2 (angiomotin like 2)
- GADD45B (growth arrest and DNA damage inducible beta)
- H3C6 (H3 clustered histone 6)
- CRY2 (cryptochrome circadian regulator 2)
- EDN1 (endothelin 1)
- JUN (Jun proto-oncogene, AP-1 transcription factor subunit)
- DLX2 (distal-less homeobox 2)
- HNRNPD (heterogeneous nuclear ribonucleoprotein D)
- SFPQ (splicing factor proline and glutamine rich)
- PLEKHM1 (pleckstrin homology and RUN domain containing M1)
- HIC2 (HIC ZBTB transcriptional repressor 2)
- TEX14 (testis expressed 14, intercellular bridge forming factor)
- BLZF1 (basic leucine zipper nuclear factor 1)
- FOSL2 (FOS like 2, AP-1 transcription factor subunit)
- CD83 (CD83 molecule)
- ZNF609 (zinc finger protein 609)
- CYP1A1 (cytochrome P450 family 1 subfamily A member 1)
- EDRF1 (erythroid differentiation regulatory factor 1)
- SBNO1 (strawberry notch homolog 1)

Decreased expression (99):
TDRD7, CBR3, RHOBTB1, SNPH, RGS19, LINC00339, CDC7, APPL1, VASH2, HOXA11, RGS20, LOC100127972, CGREF1, SMARCAL1, DNAAF2, ZBED8, FUT4, RSAD1, SPATA7, EEF2KMT, FANCF, ALPK1, CXCL3, TRIM16, ECM1,
RFC4, FADD, RIOX1, TRAF5, KLF11, HMGA2, WDR5B, MXD3, SHROOM2, SPRY1, GLT8D1, RUFY2, FHOD1, C2orf68, RPL23AP32, FANCL, JCAD, MBL1P, SYNC, ZNF415, SEPHS2, RNF25, SACS, RAPGEFL1, G0S2,
PIGZ, MANSC1, ZNF667, NTSR1, CCDC51, LOC100272216, DPY19L2P2, BHLHE41, CBX8, DCAF4, ZNF529, KRCC1, TYW2, PRMT7, JRKL, ZNF668, SMUG1, KLHL36, RIN2, RPP40, RDH14, MAP6D1, GOLGA5, TIGD6, ZNF232,
RUNX1-IT1, ZNF365, SLC37A1, HOOK1, ZNF862, ERN2, ZW10, GEMIN6, PID1, POGK, ANKRD36, ASTE1, APOLD1, HDAC7, SCO2, RAB3A, ANKRD36B, STAG3L4, EVPL, RBM15B, SLC9A2, XBP1, CABYR, ZNF248
